# Thoracic Aortic Dissection High-Throughput GSE107844 1

Organism: Homo sapiens
Source: Enrichr library RNAseq Automatic GEO Signatures Human
Set type: genes differentially expressed between conditions of a GEO RNA-seq study

Up-regulated or higher (250):
HCG4, MCTP2, ANK3, IL2RA, PLIN3, HGF, SPSB1, HLA-A, FKBP10, RNF113B, ST6GAL1, THBS2, ZNF608, TREM1, TRMT9B, TXLNB, ADGRB3, AC004556.1, MALL, RIMS1, FER1L4, FAP, SPAG5, RTN4RL1, CPVL,
MMP1, TNFRSF10D, AGTRAP, HLA-DRA, H2BC3, IL1RAP, HLA-DRB1, MEGF10, ADTRP, CD72, DOCK2, ROBO2, RHOU, TMEM107, CEBPD, AL592183.1, KDM1B, RP11-295K3.1, TLR2, HLA-DQB1, MOB3B, VWA5A, CMKLR1, SLC16A3, HMGN1,
TMSB4X, ANOS1, H2BC8, SLC4A8, LAMC2, SCG5, CRACD, RAP2A, GPR88, RXFP1, ITGA4, COL21A1, HMGN2, DAQB-143M3.10, TMEM63C, BTG1, RP11-452K12.6, CAMK2D, PAG1, VCAN, C17orf107, CCDC14, TIPE3, ARHGAP11A, P4HA1,
NLRP3, AC107982.4, KCNT2, NUP210L, CASP4, RBMS1P1, PCSK1, CARD6, TREM2, ADAM8, HLA-DPA1, H3-3B, MYO10, GLRB, RP11-512M8.5, FAM156A, SPP1, IBSP, KRT16, EEIG2, RUNX2, TNFSF18, PDGFRA, GADD45G, TENT5A,
GLT8D2, POU6F2, IL4R, SLC7A11, RP11-700P18.1, SERPINA3, ANGPTL4, ARRDC3, AIF1, NPL, CDK1, TNFSF13, CHSY1, LYZ, TIMP1, IFNGR2, HAUS7, TM4SF1, SLC25A27, SCG2, MAFB, IFNWP19, HMGA2, COXFA4L2, GUSBP9,
RGS10, CD1D, SPDYA, MC1R, MT1X, LY86, VMP1, ARHGAP22, DEPP1, SPOCD1, TSC22D3, TSPAN5, CD300A, LTBP1, TLE2, PPP1R1C, TMEM52B, TNFAIP6, SLC20A1, SCN2A, BZW1, PLCXD3, TSC22D1, FARP1, TMEM200A,
CLBA1, WDR19, CD82, TMEM204, IL6R, STEAP1, CRYBG1, CFAP96, COL16A1, SPHKAP, COL5A2, TBX20, FAS, B4GALNT1, NUDT4, PCDHGB4, RAB38, LNX1, RGS1, FCGR2A, SPRY1, DOK5, TMEM91, CFH, GALNT5,
SLC3A2, CP, SLC39A14, CDCA7L, RNF149, ADAMTS3, MGAT4A, AP003419.11, TBC1D3K, MRPL51, RP11-577H5.5, CBFB, HS2ST1, CCZ1B, ST14, IER5, CFB, SOX4, RUNX1, PHKG1, HLA-DPB1, UPP1, TUBB3, KIF14, MILR1,
GABRB1, HLA-DRB3, GADD45B, FCGR3A, ABCC3, PTN, ADAM28, F2R, L3MBTL3, CDH11, B3GNT5, PREX1, HCLS1, ADSS1, MAPKAPK3, OLR1, ITGB2, UNC5B, F2RL2, CES1P1, CCL3, LRRC4C, TEX9, RASGEF1B, SLC11A1,
ARHGEF6, NFKBIZ, CLU, BCL2L11, PHLDA1, PRDM8, CD86, CXCL12, EGR3, CYP19A1, NPIPB6, DPYD, SIGLEC5, CCDC3, H4C6, CXCR4, RP11-415I12.2, ARRDC4, ATRNL1, LAIR1, RGS2, ARPP21, GPRIN3, MARCKS, CHN2

Down-regulated or lower (250):
ABAT, ABC7-42404400C24.1, ABCA6, ABCA8, ABCA9, AC007325.2, ACSS2, ACTA2, ACTC1, ACTG2, ACTN4, ACVRL1, ADAM22, ADARB1, ADGRG6, ADGRL3, ADRA1A, ADRA1D, ADRA2C, AFF3, AKAP19, AKAP6, ALDH1A1, ALDH1A3, ALDH1B1,
ANGPTL1, ANO2, APOOL, ARHGEF10L, ARVCF, ASB2, ATOH8, ATP1A2, BAG2, BMX, BNC2, BOK, BRINP3, BTC, C14orf39, C3, C3orf70, CAMK2G, CASZ1, CBS, CCDC69, CD34, CDH8, CDK15, CHD5,
CKB, CLEC14A, CLSTN2, CNN1, CNTN4, COLGALT2, CPEB2, CYYR1, DACT3, DAG1, DES, DGKG, DMPK, DOC2B, DSTN, EDN1, EFNB2, EMCN, EPHB4, ESAM, FABP3, FBLN1, FBLN2, FBXL22, FGFR2,
FHL5, FILIP1, FILIP1L, FLNA, FLNC, FOXD1, FOXN3, FXYD6, GALNT12, GAS1, GPD1L, GPRC5B, GREM2, GRK5, HACD1, HADH, HCFC1R1, HEG1, HMGCLL1, HMGN2P15, HOXB3, HOXB5, HOXB7, HRC, HTRA3,
HYAL1, IGF1, IGHMBP2, IRAG1, ITGA8, ITGA9, ITM2C, KANK1, KCNAB1, KCNIP3, KCNMA1, KIAA1671, KIF26A, KIF5C, KIT, KLHL23, LDB2, LDB3, LILRB5, LIMS2, LMO3, MAGI1, MAP1B, MAP2, MAPK4,
MCAM, MEOX1, MFAP5, MINDY2, MMRN1, MN1, MPP7, MRGPRF, MYH11, MYL9, MYLK, MYOC, MYOCD, MYOM1, MYRIP, NCAM1, NCS1, NEXN, NKD1, NLGN1, NOS3, NOSTRIN, NPR1, NPTXR, NPY1R,
NT5DC3, NTN1, NXPH3, PCDH1, PCDH20, PCDH7, PCDHB4, PDE1C, PDLIM7, PDZRN3, PEA15, PECAM1, PGM5, PGR, PI16, PIP5K1B, PIP5K1C, PKDCC, PLD5, PLG, PLN, POPDC1, PPP1R12B, PPP1R14A, PPP1R1A,
PPP1R9A, PRICKLE1, PTPN21, PTPRB, PTPRD, RAI2, RAMP3, RARB, RASSF3, REEP1, REM1, RERG, RGS7BP, RP11-101E5.7, RPL23AP7, RRAS, RYR3, SBSPON, SCARA5, SCHIP1, SCUBE3, SDK1, SELE, SELP, SEMA3B,
SEMA3D, SEMA3F, SERPINF1, SFRP1, SGCB, SGCG, SHC3, SHE, SHROOM3, SIX1, SLC12A1, SLC25A23, SLC35F1, SLCO2A1, SLIT2, SLMAP, SMTN, SPNS2, SPON1, SRC, SREBF2, ST6GAL2, ST6GALNAC3, SYNC, SYNPO2,
TBL1X, TEK, TENT5B, TGFB1I1, THRB, THSD4, TIMP3, TLN1, TMEM119, TMEM132B, TMEM273, TMEM47, TNFSF14, TPM2, TRHDE, TRIOBP, TSHZ2, TTLL11, VEGFB, VIPR2, VWA1, WI2-1896O14.1, ZNF362, ZNF521, ZNF711

Study: GSE107844
